Set: ETC-206_NCI-H2030
Species: Homo sapiens
Database: Harmonizome dataset Tahoe Therapeutics Tahoe 100M Perturbation Atlas
Description: ETC-206 perturbation in NCI-H2030 cell line (Tahoe Therapeutics)
Set type: drug perturbation
Association: gene-drug perturbation associations by differential expression of gene following drug perturbation
Measurement: gene expression by RNA-seq

Increased expression (100):
- PM20D1 (peptidase M20 domain containing 1)
- GRAMD1B (GRAM domain containing 1B)
- HSP90AB1 (heat shock protein 90 alpha family class B member 1)
- HSP90AA1 (heat shock protein 90 alpha family class A member 1)
- FTH1 (ferritin heavy chain 1)
- AKAP12 (A-kinase anchoring protein 12)
- PDE4D (phosphodiesterase 4D)
- TXNRD1 (thioredoxin reductase 1)
- FAM107B (family with sequence similarity 107 member B)
- LOC102724023 (glutamine amidotransferase class 1 domain containing 3B)
- AHNAK (AHNAK nucleoprotein)
- TPM3 (tropomyosin 3)
- EIF4A1 (eukaryotic translation initiation factor 4A1)
- ASPH (aspartate beta-hydroxylase)
- EEF2 (eukaryotic translation elongation factor 2)
- RPL3 (ribosomal protein L3)
- NFE2L2 (NFE2 like bZIP transcription factor 2)
- HNRNPA1 (heterogeneous nuclear ribonucleoprotein A1)
- SEMA3C (semaphorin 3C)
- HSPA8 (heat shock protein family A (Hsp70) member 8)
- ITGB1 (integrin subunit beta 1)
- HIVEP2 (HIVEP zinc finger 2)
- MYH9 (myosin heavy chain 9)
- SFPQ (splicing factor proline and glutamine rich)
- BASP1 (brain abundant membrane attached signal protein 1)
- NR4A2 (nuclear receptor subfamily 4 group A member 2)
- PCBP2 (poly(rC) binding protein 2)
- POTEF (POTE ankyrin domain family member F)
- APLP2 (amyloid beta precursor like protein 2)
- CYP24A1 (cytochrome P450 family 24 subfamily A member 1)
- NPM1 (nucleophosmin 1)
- ENO1 (enolase 1)
- TBC1D8 (TBC1 domain family member 8)
- LDHA (lactate dehydrogenase A)
- TIPARP (TCDD inducible poly(ADP-ribose) polymerase)
- KIF5B (kinesin family member 5B)
- WWOX (WW domain containing oxidoreductase)
- RPS4Y1 (ribosomal protein S4 Y-linked 1)
- SMOC1 (SPARC related modular calcium binding 1)
- FGB (fibrinogen beta chain)
- BMP6 (bone morphogenetic protein 6)
- NAMPT (nicotinamide phosphoribosyltransferase)
- PDIA6 (protein disulfide isomerase family A member 6)
- TIMP1 (TIMP metallopeptidase inhibitor 1)
- KTN1 (kinectin 1)
- NTN4 (netrin 4)
- TCIM (transcriptional and immune response regulator)
- MYOF (myoferlin)
- HSPD1 (heat shock protein family D (Hsp60) member 1)
- AXL (AXL receptor tyrosine kinase)
- PRRC2C (proline rich coiled-coil 2C)
- DSCAM (DS cell adhesion molecule)
- LAMB1 (laminin subunit beta 1)
- CYP1B1 (cytochrome P450 family 1 subfamily B member 1)
- RPL4 (ribosomal protein L4)
- MYL6 (myosin light chain 6)
- PPP1R15A (protein phosphatase 1 regulatory subunit 15A)
- EIF4G1 (eukaryotic translation initiation factor 4 gamma 1)
- SRRM2 (serine/arginine repetitive matrix 2)
- EIF4G2 (eukaryotic translation initiation factor 4 gamma 2)
- YAP1 (Yes1 associated transcriptional regulator)
- HNRNPU (heterogeneous nuclear ribonucleoprotein U)
- PABPC1 (poly(A) binding protein cytoplasmic 1)
- MTHFD2L (methylenetetrahydrofolate dehydrogenase (NADP+ dependent) 2 like)
- CCNL1 (cyclin L1)
- RUNX1 (RUNX family transcription factor 1)
- EDIL3 (EGF like and discoidin domains 3)
- CALR (calreticulin)
- PDE10A (phosphodiesterase 10A)
- PSMD11 (proteasome 26S subunit, non-ATPase 11)
- MT1X (metallothionein 1X)
- CSNK1E (casein kinase 1 epsilon)
- DNAJC5 (DnaJ heat shock protein family (Hsp40) member C5)
- NFKB2 (nuclear factor kappa B subunit 2)
- SUPT6H (SPT6 homolog, histone chaperone and transcription elongation factor)
- RNF145 (ring finger protein 145)
- BIRC3 (baculoviral IAP repeat containing 3)
- CHD1 (chromodomain helicase DNA binding protein 1)
- PLS3 (plastin 3)
- YBX1 (Y-box binding protein 1)
- ATP11A (ATPase phospholipid transporting 11A)
- CCL5 (C-C motif chemokine ligand 5)
- CTNNB1 (catenin beta 1)
- ATP2B1 (ATPase plasma membrane Ca2+ transporting 1)
- PPP3CA (protein phosphatase 3 catalytic subunit alpha)
- SNRNP200 (small nuclear ribonucleoprotein U5 subunit 200)
- MGST1 (microsomal glutathione S-transferase 1)
- SPTBN1 (spectrin beta, non-erythrocytic 1)
- HDGF (heparin binding growth factor)
- SYNCRIP (synaptotagmin binding cytoplasmic RNA interacting protein)
- BRD4 (bromodomain containing 4)
- CFLAR (CASP8 and FADD like apoptosis regulator)
- DYNC1H1 (dynein cytoplasmic 1 heavy chain 1)
- TNIP1 (TNFAIP3 interacting protein 1)
- B2M (beta-2-microglobulin)
- TLN1 (talin 1)
- DOCK5 (dedicator of cytokinesis 5)
- REL (REL proto-oncogene, NF-kB subunit)
- FAT1 (FAT atypical cadherin 1)
- ARRDC3 (arrestin domain containing 3)

Decreased expression (100):
GAPDH, ROBO2, MT2A, TMSB10, ERO1A, IER3, VIM, IGF2, HSPA5, THSD4, PITPNC1, TPT1, PYGL, PTMA, TM4SF1, EGR1, RPL37A, TRIO, SRGAP1, RPS27A, RPL35A, DOCK4, RPS29, AP2B1, MTHFD1L,
RPS25, RPL31, CMIP, EIF1, RPS21, RPS8, RPS24, AK1, BICC1, FTL, IGFBP3, SLC38A2, RPL19, GNAS, ERBIN, RPLP1, IGFBP4, RPL23, KCNMA1, FLNB, RPS17, LPP, EGFR, RPS12, ELL2,
FNDC3B, OSMR, VCL, S100A6, CRIM1, S100A10, SIPA1L1, RPL36, PARD3, NEGR1, RPL37, RAB1A, RERE, TPM4, ZFAND3, MAML3, NF1, SNX14, RPS6, FMNL2, KDM3A, RAD51B, RPL34, EXT1, RPS23,
SAMD4A, GNB1, TFPI2, ASAP1, RPS15, HMGA2, EFNA5, ARPC2, EHBP1, BABAM2, CAVIN1, ARHGEF28, CFDP1, FUS, HSP90B1, PRR16, GLG1, RPL26, RPL9, RASAL2, CAP1, CALM2, RPL38, CXCL8, RPS16
